Organism: Homo sapiens
Source: Harmonizome dataset LINCS L1000 CMAP Chemical Perturbation Consensus Signatures
Set type: small molecule perturbation
Association: gene-small molecule associations by differential expression of gene following small molecule perturbation
Measurement: gene expression by L1000 assay

Increased expression (146):
- DERA (deoxyribose-phosphate aldolase)
- HLA-DRA (major histocompatibility complex, class II, DR alpha)
- CASP1 (caspase 1)
- ENTPD1 (ectonucleoside triphosphate diphosphohydrolase 1)
- DGUOK (deoxyguanosine kinase)
- HLA-DPA1 (major histocompatibility complex, class II, DP alpha 1)
- ARHGAP15 (Rho GTPase activating protein 15)
- COA3 (cytochrome c oxidase assembly factor 3)
- ARHGDIB (Rho GDP dissociation inhibitor beta)
- GSTT2 (glutathione S-transferase theta 2 (gene/pseudogene))
- PSMB9 (proteasome 20S subunit beta 9)
- THAP10 (THAP domain containing 10)
- CD86 (CD86 molecule)
- LBR (lamin B receptor)
- NXN (nucleoredoxin)
- MRPS11 (mitochondrial ribosomal protein S11)
- PLN (phospholamban)
- SP110 (SP110 nuclear body protein)
- PRDX2 (peroxiredoxin 2)
- TEX11 (testis expressed 11)
- LPXN (leupaxin)
- LPAR1 (lysophosphatidic acid receptor 1)
- RPS6KA5 (ribosomal protein S6 kinase A5)
- NIBAN1 (niban apoptosis regulator 1)
- WASHC3 (WASH complex subunit 3)
- SPATA7 (spermatogenesis associated 7)
- PDE4D (phosphodiesterase 4D)
- OGFRL1 (opioid growth factor receptor like 1)
- GPR65 (G protein-coupled receptor 65)
- GNB1L (G protein subunit beta 1 like)
- INPP4B (inositol polyphosphate-4-phosphatase type II B)
- UQCRQ (ubiquinol-cytochrome c reductase complex III subunit VII)
- GEMIN6 (gem nuclear organelle associated protein 6)
- PLGRKT (plasminogen receptor with a C-terminal lysine)
- ERAP2 (endoplasmic reticulum aminopeptidase 2)
- ALDH1A3 (aldehyde dehydrogenase 1 family member A3)
- OXLD1 (oxidoreductase like domain containing 1)
- MID1 (midline 1)
- SLC27A6 (solute carrier family 27 member 6)
- PLXDC1 (plexin domain containing 1)
- RHOQ (ras homolog family member Q)
- NKAPD1 (NKAP domain containing 1)
- TUSC3 (tumor suppressor candidate 3)
- CUTC (cutC copper transporter)
- ATF1 (activating transcription factor 1)
- LGI1 (leucine rich glioma inactivated 1)
- CAPN6 (calpain 6)
- SRI (sorcin)
- PCTP (phosphatidylcholine transfer protein)
- NDE1 (nudE neurodevelopment protein 1)
- MYL5 (myosin light chain 5)
- ARHGAP29 (Rho GTPase activating protein 29)
- MYBPC1 (myosin binding protein C1)
- C1QTNF3 (C1q and TNF related 3)
- MPZL2 (myelin protein zero like 2)
- SMUG1 (single-strand-selective monofunctional uracil-DNA glycosylase 1)
- HLA-DRB1 (major histocompatibility complex, class II, DR beta 1)
- NUBPL (NUBP iron-sulfur cluster assembly factor, mitochondrial)
- CTSS (cathepsin S)
- DET1 (DET1 partner of COP1 E3 ubiquitin ligase)
- NUDT6 (nudix hydrolase 6)
- PDE9A (phosphodiesterase 9A)
- NPRL2 (NPR2 like, GATOR1 complex subunit)
- PAAF1 (proteasomal ATPase associated factor 1)
- CHCHD3 (coiled-coil-helix-coiled-coil-helix domain containing 3)
- UBA3 (ubiquitin like modifier activating enzyme 3)
- CRYZL1 (crystallin zeta like 1)
- ADGRG1 (adhesion G protein-coupled receptor G1)
- SENP7 (SUMO specific peptidase 7)
- RYR3 (ryanodine receptor 3)
- ITGAX (integrin subunit alpha X)
- DYNC2I1 (dynein 2 intermediate chain 1)
- NIT2 (nitrilase family member 2)
- TRIO (trio Rho guanine nucleotide exchange factor)
- MIPEP (mitochondrial intermediate peptidase)
- PYGM (glycogen phosphorylase, muscle associated)
- AXL (AXL receptor tyrosine kinase)
- C3 (complement C3)
- CD53 (CD53 molecule)
- REXO2 (RNA exonuclease 2)
- PDX1 (pancreatic and duodenal homeobox 1)
- REL (REL proto-oncogene, NF-kB subunit)
- TRMT61B (tRNA methyltransferase 61B)
- PGGHG (protein-glucosylgalactosylhydroxylysine glucosidase)
- MRPL40 (mitochondrial ribosomal protein L40)
- MYOT (myotilin)
- MATN2 (matrilin 2)
- TMLHE (trimethyllysine hydroxylase, epsilon)
- MEIS2 (Meis homeobox 2)
- MRPL46 (mitochondrial ribosomal protein L46)
- ACOX3 (acyl-CoA oxidase 3, pristanoyl)
- MFF (mitochondrial fission factor)
- SCUBE2 (signal peptide, CUB domain and EGF like domain containing 2)
- ZNF593 (zinc finger protein 593)
- SRBD1 (S1 RNA binding domain 1)
- NDUFAF3 (NADH:ubiquinone oxidoreductase complex assembly factor 3)
- RFC3 (replication factor C subunit 3)
- TCTN3 (tectonic family member 3)
- GUCY1A1 (guanylate cyclase 1 soluble subunit alpha 1)
- NDUFA7 (NADH:ubiquinone oxidoreductase subunit A7)
- CYP2J2 (cytochrome P450 family 2 subfamily J member 2)
- GTF3A (general transcription factor IIIA)
- TACSTD2 (tumor associated calcium signal transducer 2)
- FSTL1 (follistatin like 1)
- TFB1M (transcription factor B1, mitochondrial)
- ST20 (suppressor of tumorigenicity 20)
- LIAS (lipoic acid synthetase)
- PPIC (peptidylprolyl isomerase C)
- EGLN3 (egl-9 family hypoxia inducible factor 3)
- PCDH7 (protocadherin 7)
- COX11 (cytochrome c oxidase copper chaperone COX11)
- HIBCH (3-hydroxyisobutyryl-CoA hydrolase)
- METTL2B (methyltransferase 2B, tRNA N3-cytidine)
- SDHAF3 (succinate dehydrogenase complex assembly factor 3)
- SORD (sorbitol dehydrogenase)
- KCNMB4 (potassium calcium-activated channel subfamily M regulatory beta subunit 4)
- LEPROT (leptin receptor overlapping transcript)
- TLR7 (toll like receptor 7)
- NFKBIE (NFKB inhibitor epsilon)
- MRPL57 (mitochondrial ribosomal protein L57)
- ST3GAL5 (ST3 beta-galactoside alpha-2,3-sialyltransferase 5)
- DUS4L (dihydrouridine synthase 4 like)
- TNFSF12 (TNF superfamily member 12)
- CBY1 (chibby 1, beta catenin antagonist)
- SGCE (sarcoglycan epsilon)
- NXPE3 (neurexophilin and PC-esterase domain family member 3)
- SNAPC5 (small nuclear RNA activating complex polypeptide 5)
- CADM3-AS1 (CADM3 antisense RNA 1)
- PLIN2 (perilipin 2)
- GALE (UDP-galactose-4-epimerase)
- MPV17 (mitochondrial inner membrane protein MPV17)
- COQ7 (coenzyme Q7, hydroxylase)
- PYROXD1 (pyridine nucleotide-disulphide oxidoreductase domain 1)
- SKIC8 (SKI8 subunit of superkiller complex)
- NDUFAF1 (NADH:ubiquinone oxidoreductase complex assembly factor 1)
- TM7SF3 (transmembrane 7 superfamily member 3)
- POPDC2 (popeye domain cAMP effector 2)
- RGS20 (regulator of G protein signaling 20)
- CPA4 (carboxypeptidase A4)
- PSME1 (proteasome activator subunit 1)
- CD48 (CD48 molecule)
- DNAJC15 (DnaJ heat shock protein family (Hsp40) member C15)
- PLAAT4 (phospholipase A and acyltransferase 4)
- BMP2K (BMP2 inducible kinase)
- LINC00339 (long independently transcribed non-coding RNA 339)
- FRZB (frizzled related protein)

Decreased expression (241):
CLASRP, KIFBP, PAK4, MYBL2, ATP1A1, FUS, SUPT6H, DYRK1A, CLCNKB, TMEM39B, MUC6, MIER2, MEF2D, LIG1, SEC61A1, SNRNP200, HAPLN1, GBF1, PARP1, GCGR, HLX, TRIM28, RAF1, COL11A2, USF2,
CLSTN1, MAP1S, PRCC, EIF4H, PAPPA, RBM14, TXLNA, CHAT, ZXDC, HCFC1, SPAG5, KIFC1, ZNF146, SEC16A, RGS3, TROAP, FOXA2, POGK, HNRNPM, SUSD6, STUM, INPP5B, HNRNPUL1, AKAP8L, PTBP1,
U2AF2, CXXC1, KDM2A, BLTP2, SLC25A28, ZNF862, POLDIP3, MKI67, TTC3, TPR, KMT2B, ENG, TESK1, SF3B4, TBC1D13, PRRC2B, UBA1, CCNI, ARCN1, CDK12, STARD3, PEPD, PLD3, CDV3, EEF2,
ZDHHC3, BMP1, TENT4A, CDK5RAP2, STX1A, TFF2, ARHGAP33, AUP1, SUPT5H, GOSR1, SNRNP70, UBAP2L, USP21, C1GALT1, GCKR, CLIP2, CLPTM1, FOCAD, SRRT, MRTFA, FGF7, LSG1, KCTD2, BST1, CLEC1B,
SUPT16H, FAM53B, CHERP, ILRUN, IRX5, KCTD15, PKMYT1, PPP6R3, RELA, EIF4G2, TNFAIP1, PRSS53, CMKLR2, ACBD3, DHX9, CDC25B, PRRC2A, NASP, CCDC93, PRRC2C, PNMA3, GLDC, HDAC1, B4GALT3, NISCH,
SART1, EIF2B5, ZBTB14, SYMPK, RANGAP1, GDI1, DAZL, ALDH9A1, KDM4A, PLXND1, PPIG, HTR2A, YLPM1, GRB14, TGFB1, TAF7L, RRBP1, CYTH2, KDM1A, EEIG1, CDKN1A, ARID3B, METTL13, RANBP2, LDLRAP1,
SPTAN1, INTS5, FIP1L1, CCT3, SON, ADAM15, BICRA, SMG6, TIMP2, TBC1D2B, INTS15, ZNF574, CLIP3, VCP, ZNF335, SLC22A3, PI4KB, SLCO1B3, PTPN2, ABCF1, SUGP1, ZNF24, SUMO1, WAS, FOSB,
POU5F1B, GSK3A, MAP3K4, GANAB, CA2, TATDN2, SBF1, GPATCH1, HBB, PABPC4, ASCL3, LRRC31, CDC25A, HECTD3, WDR62, PPP6R1, SMAD9, CACNG5, ATP6AP1, NOS2, SLC1A5, DHX30, MAP3K5, KDM5C, CHST3,
SZRD1, TRIM27, CHD8, PLEKHM2, PKD1, AP2A2, MAP1A, NRBP1, NUCLEOLIN, ATP6V1B2, ADRA1D, SF3B2, SAFB, CEACAM21, GNAI2, SEC24D, BTF3P11, TRIM26, SF3A1, STEAP3, BAZ1B, LRRC8B, FOXRED2, LANCL2, CNOT4,
PEX2, AAMP, WDR37, DCPS, ACIN1, FPGS, BPI, ARHGEF11, PPP2R1B, IHH, GOLGA4, RBM42, IGHMBP2, U2AF1, RAPGEFL1, HAS1

Gene list: BRD-K93044218
